Gene list: CPC006 MCF7 6H-bjm-ctd2-9-10.0
Species: Homo sapiens
Database: Enrichr library LINCS L1000 Chem Pert
Set type: genes differentially expressed after treatment with a drug or compound
Resource: https://clue.io/

Up-regulated or higher (142):
- AAMDC (adipogenesis associated Mth938 domain containing)
- ABCF2 (ATP binding cassette subfamily F member 2)
- ACOX3 (acyl-CoA oxidase 3, pristanoyl)
- ACTG1 (actin gamma 1)
- ADAP2 (ArfGAP with dual PH domains 2)
- ADCY2 (adenylate cyclase 2)
- ADCYAP1 (adenylate cyclase activating polypeptide 1)
- ADH5 (alcohol dehydrogenase 5 (class III), chi polypeptide)
- ADO (2-aminoethanethiol dioxygenase)
- AKR1B1 (aldo-keto reductase family 1 member B)
- AMACR (alpha-methylacyl-CoA racemase)
- AP2S1 (adaptor related protein complex 2 subunit sigma 1)
- APMAP (adipocyte plasma membrane associated protein)
- APOC4 (apolipoprotein C4)
- APOE (apolipoprotein E)
- AQP1 (aquaporin 1 (Colton blood group))
- ARID1A (AT-rich interaction domain 1A)
- ARID4B (AT-rich interaction domain 4B)
- ARID5B (AT-rich interaction domain 5B)
- ARIH2 (ariadne RBR E3 ubiquitin protein ligase 2)
- ARL4A (ARF like GTPase 4A)
- ARL8B (ARF like GTPase 8B)
- ARMC1 (armadillo repeat containing 1)
- ARPC2 (actin related protein 2/3 complex subunit 2)
- ASGR2 (asialoglycoprotein receptor 2)
- ASH1L (ASH1 like histone lysine methyltransferase)
- ASMTL (acetylserotonin O-methyltransferase like)
- ASRGL1 (asparaginase and isoaspartyl peptidase 1)
- ATP2B1 (ATPase plasma membrane Ca2+ transporting 1)
- ATRAID (all-trans retinoic acid induced differentiation factor)
- AVIL (advillin)
- BAHCC1 (BAH domain and coiled-coil containing 1)
- BAP1 (BRCA1 associated deubiquitinase 1)
- BHLHE40 (basic helix-loop-helix family member e40)
- BLTP1 (bridge-like lipid transfer protein family member 1)
- BNC2 (basonuclin zinc finger protein 2)
- BOP1 (BOP1 ribosomal biogenesis factor)
- BRCA2 (BRCA2 DNA repair associated)
- BTN3A2 (butyrophilin subfamily 3 member A2)
- C2CD5 (C2 calcium dependent domain containing 5)
- CACNA1I (calcium voltage-gated channel subunit alpha1 I)
- CALM1 (calmodulin 1)
- CAPG (capping actin protein, gelsolin like)
- CARMIL1 (capping protein regulator and myosin 1 linker 1)
- CASP10 (caspase 10)
- CCDC106 (coiled-coil domain containing 106)
- CCDC177 (coiled-coil domain containing 177)
- CCL18 (C-C motif chemokine ligand 18)
- CCL25 (C-C motif chemokine ligand 25)
- CCNH (cyclin H)
- CCR9 (C-C motif chemokine receptor 9)
- CD209 (CD209 molecule)
- CD244 (CD244 molecule)
- CD40 (CD40 molecule)
- CDC20 (cell division cycle 20)
- CDC40 (cell division cycle 40)
- CDC42EP1 (CDC42 effector protein 1)
- CDC45 (cell division cycle 45)
- CDH3 (cadherin 3)
- CDHR1 (cadherin related family member 1)
- CEP135 (centrosomal protein 135)
- CEP57 (centrosomal protein 57)
- CEP76 (centrosomal protein 76)
- CEP83 (centrosomal protein 83)
- CERS4 (ceramide synthase 4)
- CFH (complement factor H)
- CLDND1 (claudin domain containing 1)
- CNPPD1 (cyclin Pas1/PHO80 domain containing 1)
- CNPY2 (canopy FGF signaling regulator 2)
- COX16 (cytochrome c oxidase assembly factor COX16)
- CPD (carboxypeptidase D)
- CREB3L1 (cAMP responsive element binding protein 3 like 1)
- CYLD (CYLD lysine 63 deubiquitinase)
- CYP2W1 (cytochrome P450 family 2 subfamily W member 1)
- DCPH1 (damage control phosphatase 1)
- DDB2 (damage specific DNA binding protein 2)
- DDIT4 (DNA damage inducible transcript 4)
- DDX28 (DEAD-box helicase 28)
- DGCR6L (DiGeorge syndrome critical region gene 6 like)
- DICER1 (dicer 1, ribonuclease III)
- DNAH9 (dynein axonemal heavy chain 9)
- DPM2 (dolichyl-phosphate mannosyltransferase subunit 2, regulatory)
- DYNC2LI1 (dynein cytoplasmic 2 light intermediate chain 1)
- ELAVL2 (ELAV like RNA binding protein 2)
- ENC1 (ectodermal-neural cortex 1)
- ENDOU (endonuclease, poly(U) specific)
- EPOR (erythropoietin receptor)
- ERLIN1 (ER lipid raft associated 1)
- ESR1 (estrogen receptor 1)
- FAH (fumarylacetoacetate hydrolase)
- FAM149B1 (family with sequence similarity 149 member B1)
- FBXL12 (F-box and leucine rich repeat protein 12)
- FBXL6 (F-box and leucine rich repeat protein 6)
- FBXW10B (F-box and WD repeat domain containing 10B)
- FFAR2 (free fatty acid receptor 2)
- FOXC2 (forkhead box C2)
- FOXI1 (forkhead box I1)
- FOXL1 (forkhead box L1)
- GAPDH (glyceraldehyde-3-phosphate dehydrogenase)
- GBE1 (1,4-alpha-glucan branching enzyme 1)
- GDF10 (growth differentiation factor 10)
- GNL3L (G protein nucleolar 3 like)
- GRID2 (glutamate ionotropic receptor delta type subunit 2)
- H2BC21 (H2B clustered histone 21)
- H2BC8 (H2B clustered histone 8)
- HLA-DRA (major histocompatibility complex, class II, DR alpha)
- HNF4G (hepatocyte nuclear factor 4 gamma)
- IGFBP1 (insulin like growth factor binding protein 1)
- ITPR1 (inositol 1,4,5-trisphosphate receptor type 1)
- JUN (Jun proto-oncogene, AP-1 transcription factor subunit)
- LIG3 (DNA ligase 3)
- LOXL1 (lysyl oxidase like 1)
- MPC2 (mitochondrial pyruvate carrier 2)
- NOP14-AS1 (NOP14 antisense RNA 1)
- NOSIP (nitric oxide synthase interacting protein)
- NOX4 (NADPH oxidase 4)
- NR1H2 (nuclear receptor subfamily 1 group H member 2)
- NR1I2 (nuclear receptor subfamily 1 group I member 2)
- NRL (neural retina leucine zipper)
- PKLR (pyruvate kinase L/R)
- PKP3 (plakophilin 3)
- PTK2B (protein tyrosine kinase 2 beta)
- REG1CP (regenerating family member 1 gamma, pseudogene)
- SH3BP5 (SH3 domain binding protein 5)
- SLC27A3 (solute carrier family 27 member 3)
- SPACA9 (sperm acrosome associated 9)
- STXBP1 (syntaxin binding protein 1)
- SYK (spleen associated tyrosine kinase)
- TAF4 (TATA-box binding protein associated factor 4)
- TBC1D9B (TBC1 domain family member 9B)
- TCERG1 (transcription elongation regulator 1)
- TLCD3A (TLC domain containing 3A)
- TMEM106C (transmembrane protein 106C)
- TMEM230 (transmembrane protein 230)
- TMEM59L (transmembrane protein 59 like)
- TRIM13 (tripartite motif containing 13)
- UBE2C (ubiquitin conjugating enzyme E2 C)
- UBQLN2 (ubiquilin 2)
- UGCG (UDP-glucose ceramide glucosyltransferase)
- WNT7A (Wnt family member 7A)
- WSB1 (WD repeat and SOCS box containing 1)
- WSB2 (WD repeat and SOCS box containing 2)

Down-regulated or lower (78):
- AAGAB (alpha and gamma adaptin binding protein)
- ACTL7A (actin like 7A)
- ACTR5 (actin related protein 5)
- ADD3 (adducin 3)
- ADRA1A (adrenoceptor alpha 1A)
- ALOX5 (arachidonate 5-lipoxygenase)
- APAF1 (apoptotic peptidase activating factor 1)
- ASB1 (ankyrin repeat and SOCS box containing 1)
- ASB8 (ankyrin repeat and SOCS box containing 8)
- ASMT (acetylserotonin O-methyltransferase)
- ATIC (5-aminoimidazole-4-carboxamide ribonucleotide formyltransferase/IMP cyclohydrolase)
- ATP2A3 (ATPase sarcoplasmic/endoplasmic reticulum Ca2+ transporting 3)
- ATP5MG (ATP synthase membrane subunit g)
- ATP8B4 (ATPase phospholipid transporting 8B4 (putative))
- ATXN7L1 (ataxin 7 like 1)
- AZI2 (5-azacytidine induced 2)
- BCAR3 (BCAR3 adaptor protein, NSP family member)
- BCL7A (BAF chromatin remodeling complex subunit BCL7A)
- BLOC1S1 (biogenesis of lysosomal organelles complex 1 subunit 1)
- BMAL1 (basic helix-loop-helix ARNT like 1)
- BTN3A1 (butyrophilin subfamily 3 member A1)
- CAPNS1 (calpain small subunit 1)
- CAPRIN1 (cell cycle associated protein 1)
- CCDC33 (coiled-coil domain containing 33)
- CD84 (CD84 molecule)
- CDC14A (cell division cycle 14A)
- CDC42 (cell division cycle 42)
- CHD3 (chromodomain helicase DNA binding protein 3)
- CIB2 (calcium and integrin binding family member 2)
- COL4A6 (collagen type IV alpha 6 chain)
- COL5A1 (collagen type V alpha 1 chain)
- COPB2 (coat protein complex I subunit beta 2)
- CPNE6 (copine 6)
- CPOX (coproporphyrinogen oxidase)
- CTSD (cathepsin D)
- CYP1A1 (cytochrome P450 family 1 subfamily A member 1)
- DAXX (death domain associated protein)
- DBN1 (drebrin 1)
- DEGS1 (delta 4-desaturase, sphingolipid 1)
- DENR (density regulated re-initiation and release factor)
- DHRS2 (dehydrogenase/reductase 2)
- DLG1 (discs large MAGUK scaffold protein 1)
- DSCR4 (Down syndrome critical region 4)
- DSP (desmoplakin)
- DUSP14 (dual specificity phosphatase 14)
- EED (embryonic ectoderm development)
- EGFR (epidermal growth factor receptor)
- EID1 (EP300 interacting inhibitor of differentiation 1)
- ELK4 (ETS transcription factor ELK4)
- ELMO1 (engulfment and cell motility 1)
- EML3 (EMAP like 3)
- ETF1 (eukaryotic translation termination factor 1)
- GPR161 (G protein-coupled receptor 161)
- GPX7 (glutathione peroxidase 7)
- GUCA2B (guanylate cyclase activator 2B)
- GUCY1A2 (guanylate cyclase 1 soluble subunit alpha 2)
- HAVCR1 (hepatitis A virus cellular receptor 1)
- HDGFL3 (HDGF like 3)
- HNRNPL (heterogeneous nuclear ribonucleoprotein L)
- HROB (homologous recombination factor with OB-fold)
- IDS (iduronate 2-sulfatase)
- IL16 (interleukin 16)
- JAK1 (Janus kinase 1)
- KLHL21 (kelch like family member 21)
- LYRM1 (LYR motif containing 1)
- MCOLN1 (mucolipin TRP cation channel 1)
- NAV2 (neuron navigator 2)
- OXCT1 (3-oxoacid CoA-transferase 1)
- PGRMC1 (progesterone receptor membrane component 1)
- PHGDH (phosphoglycerate dehydrogenase)
- PPIG (peptidylprolyl isomerase G)
- RPN1 (ribophorin I)
- SEC61A2 (SEC61 translocon subunit alpha 2)
- SNTB2 (syntrophin beta 2)
- STAT5B (signal transducer and activator of transcription 5B)
- TFDP1 (transcription factor Dp-1)
- TRAM2 (translocation associated membrane protein 2)
- TRAPPC6A (trafficking protein particle complex subunit 6A)
